Experiment: IRF9 KD HUMAN GSE50588 CREEDSID GENE 2809 DOWN
Species: Homo sapiens
Database: ChEA3 benchmark signatures
Content: genes that go down after a single transcription factor is knocked out, knocked down or overexpressed (GEO study)

Genes (264):
CCR2, NOP2, ATP2A2, SLAMF6, FNBP4, FUT8, S100A4, SEMA3E, TRIM26, LRFN4, ODAD3, GOLM1, SRRD, SAR1A, SP110, SULT1A1, TXNDC15, GOLGA6L6, CD38, DGKQ, SYBU, WAPL, BCAS4, CD320, AGPAT2,
NXPE3, TMEM158, ANXA3, KANSL3, EXOSC9, PITPNM1, LLPH, CCDC27, BRD2, TNFSF10, SAMD9L, USF1, GADD45B, RSAD2, IRAK1, SMPD2, PTPN23, BMF, COG3, CLYBL, LSM2, TYMP, ATN1, RBM7, ZNF79,
CYP20A1, CIMAP1B, TNFRSF13B, INTS12, SIDT1, SRSF5, PPIC, PTGES3L-AARSD1, SEMA4A, EID2B, AVEN, CHKA, HMBOX1, GJC1, SNHG7, IFI44L, GMIP, SIGLEC14, SAMD9, MOXD1, CABIN1, LYPD6B, UNC93B1, ALG12, ZNF274,
RPL37, UNC50, MIR130A, FGD2, ADA2, FMO6P, HAX1, ACADVL, TPT1, SHROOM4, ABITRAM, KCNMB4, FERMT2, PTRH2, LTV1, SAT1, GART, SLC16A5, SNF8, MEX3C, PARP12, HERC5, IFI6, NAAA, RPAP1,
AKAP1, NMT1, ACOX1, DLX1, IL18, MX2, IL27RA, SUPT7L, SHISA5, BABAM1, OXR1, CLDN15, MAGEH1, FEZ2, XAF1, SERPINE2, KLHL29, CCN2, UPF2, DCAF16, CLK4, NDRG1, WDR4, STARD8, EGR3,
SPATA18, TSPAN5, TAF1C, ZNHIT2, RNF144A, CEP164, CCR10, NTMT1, SPATS2L, RAD23A, SORBS2, IFRD2, ISG15, LRRC8B, HAUS8, LY6E, TRIM21, IFIT5, ZNF652, AARS1, PAN3, WDFY1, KIF11, TRIM38, MEPCE,
NEUROG2, ZNF549, MYBL2, HEMK2, IL12A, ADAR, TP53INP1, RBFA, TBC1D10C, CAT, ZNF766, DDX51, LTBR, GOLGA8B, IRF7, NPIPB5, MTA2, RAPGEF2, XIST, TRIM56, PLAAT2, IFRD1, PARP3, SLC44A4, IKBIP,
GPCPD1, G3BP1, NPLOC4, TLR7, EIF2AK2, HIP1R, HERC6, DRAP1, SNHG1, GNPDA1, DDIT3, DBNDD1, IFIT2, ATAD2B, HSD17B7, MAGED2, SLC23A2, USP3, ANKRD40, BYSL, PTPRA, GAB2, AGRN, DEXI, PNPT1,
OAS2, TYMSOS, CINP, P2RY12, HNRNPA3, CHMP5, CMPK2, ITGAE, TOPBP1, OASL, DDX60, SH3YL1, SLC39A11, IFI44, GPX7, PIGV, C1RL-AS1, NLE1, IFIT3, MRPL49, SENP3, TMEM126B, RNF138, REXO2, VAMP1,
CYB5R1, FGR, DUSP15, MPI, ETFRF1, S100A10, FHL2, SNHG6, IFIT1, PM20D2, RPS6KB1, ISG20, ZBTB26, NAPB, DMC1, TMEM183A, ARHGEF3, UBA7, TRANK1, WDR26, EPSTI1, SCO2, LAX1, RAD54L2, IFI27,
PLIN2, SERINC2, TMEM135, EPB41L3, LRRC8A, TMEM260, PPM1F, ANXA1, BOK, CBS, LYAR, TMTC4, PARP10, CD27
